# Contagion Parkin Hearts Containment GSE74517 1

Organism: Mus musculus
Source: Enrichr library RNAseq Automatic GEO Signatures Mouse
Set type: genes differentially expressed between conditions of a GEO RNA-seq study

Up-regulated or higher (250):
Gnas, Qdpr, Antkmt, Lonp1, Hip1r, Get4, Tspo, Lmna, Tesc, Ptov1, Atp5f1e, D8Ertd738e, Pycr2, Acta1, Gm4149, Slc38a10, Rnf187, Pin1, S100a10, Tm2d2, Impdh2, Gna12, Smim5, Rps9, Eif4ebp1,
Ano10, Etfb, Myh14, Abhd17a, Atp9a, Ndufa13, Uba52, Ube2g2, Podxl2, Mrpl28, Rack1, Mgat1, Ndufs7, Rnh1, Prkcsh, Lamb3, Rpl8, Ndufb7, Oplah, Rpl38, Ruvbl2, Iba57, Myo18a, Glrx5, Sars1,
Nme2, Prdx5, Gsn, Snrpd2, Ccdc12, Rpl18, Olfml2b, Uqcrq, Mvp, Kdm4b, Snd1, Eif4a3, P4htm, Psmb10, Flot1, Aldh4a1, Atp6v0c-ps2, Fgfr3, Pebp1, Itgb5, Cry2, Ormdl3, Ndufb11, Psmc3, Ddx41,
Kif1c, Rpl23, Stx4a, Tmem38b, Chchd2, Rpsa, Ddah2, Nudt18, Map2k2, Hspb2, Iho1, Hic1, Tnxb, Endog, Hacl2, Rps18, Obscn, RP23-325D10.3, Eml2, Ubc, Mus81, Idh2, Lzts2, Rnf8, Prmt1,
Acvrl1, Dus3l, Trim54, Uqcr11, Cuedc1, Ppib, Ehbp1l1, Mbd3, Snrpb, Mtch1, Rpl11, Pcx, Bloc1s1, Siva1, Usp50, Rpl14, Myh6, Acads, Lamb2, P3h1, Rps21, Nkx6-2, Mrpl18, Rhbdd3, Obsl1,
Tln1, Cox4i1, Selenom, Atp6v1g1, Ran, Usp20, Rpl37a, Klhl21, Egln2, Plin5, Rpl9, Nppa, Palm, Pfkl, Jag2, Unc45b, Cdkn2d, Ldha, Pex6, Eif4h, Ndufv1, Rps29, Nectin2, Rps5, Dgat2,
Rpl27, Slc4a3, Myl3, Pgam2, Scrib, Pygb, Cebpb, Id1, Mid1ip1, Mcf2l, Kctd2, Pik3ip1, Rpl36, Gpsm1, Aip, Ndufa2, Tsen34, AI464131, Pank4, Coq7, Sec31b, Uqcr10, Slc12a4, Mroh1, Egfl7,
Rpl6, Atp5mf, Romo1, Gnb2, Rpl13, Maea, Rps8, Puf60, Polg, Pcnt, Mrpl12, Psmc5, Ubb, Pacsin3, Kifc3, Ndufa7, Tfeb, Lama5, Bax, Tbcb, Macrod1, Neurl2, Gmpr, Fau, Rps14,
Tpt1, Ip6k1, Tbc1d16, Dctn2, H2az2, Faap100, Rpl13a, Plxnb2, Tmem242, Pgp, Apba3, Acaa1a, Mthfr, Gatd3a, Polr2e, Mcrs1, Ndufa11, Hmcn2, Aurkaip1, Sun2, Dab2ip, Glo1, Adss1, Aldh18a1, Dvl2,
Spout1, Eef2, Crip1, Rps19, Nphs1, Naprt, Oaz1, Dgkz, Mapk8ip3, Ncaph2, Ccnl2, Stat5b, Prxl2b, Trim72, Tpst2, Cope, Mib2, Tcap, Taldo1, Sema3g, Eef1a2, Spg7, Art5, Rplp0, Tubb2a

Down-regulated or lower (250):
4930523C07Rik, 6820431F20Rik, Aff2, Agtr1a, Akirin2, Alg3, Ankhd1, Ankrd17, Ap3m1, Ap4s1, Apool, Arap2, Arhgap12, Asb15, Asb18, Atf2, Atf7, Atp1b2, Atp6v1c1, Atp6v1d, Atrx, Banf1, Bclaf1, Blcap, Bod1l,
Bpnt2, Braf, Brd10, Btf3l4, Cbll1, Ccnt1, Cd164, Cd2ap, Cd47, Cdk12, Cep295, Cfap97, Cfl2, Chn1, Clec2d, Clock, Cnot4, Cnot6l, Cobll1, Copb1, Cpsf7, Csde1, Ctnnd1, Dab2, Dmtf1,
Dmxl1, Dnajb4, Dnajc19, Dnajc30, Dsg2, Dynlrb1, Dyrk1a, Eif2a, Eif2ak1, Eif2s3y, Eif4ebp2, Ell2, Emsy, Errfi1, Fbxo11, Fcho2, Fgd4, Fign, Fli1, Gabarap, Gatad2b, Gatc, Glrx2, Gm10135, Gm13340,
Gm13722, Gm14735, Gm17131, Gm17132, Gm21092, GM21962, Gm28036, Gm31663, Gm3470, Gm37102, Gm37515, Gm4076, Gm42669, Gm42927, Gm43096, Gm6104, Gm6563, Gmps, Golph3, Hacd1, Hif1a, Hnrnpc, Hspb6, Ids, Ifi203,
Iigp1, Il1r1, Itfg1, Kansl1l, Klhl31, Kmt2c, Kmt2e, Krcc1, Lamp2, Laptm4a, Lclat1, Lrrc8c, Mamld1, Mansc1, Map2k4, Map3k20, Mbd5, Med14, Mlip, Mmd, Mme, Mndal, Mphosph8, Mrgprc2-ps, Msi2,
mt-Co1, mt-Co2, mt-Cytb, mt-Nd1, mt-Nd4, mt-Nd4l, mt-Nd5, Mtdh, Mtrnr2l7, Myadm, N4bp2l2, Naca, Nampt, Nckap5, Ncoa6, Nemf, Nfat5, Nipbl, Nsun3, Nt5c3, Or51ab3, Osgepl1, Paip2, Pan3, Paqr4,
Parp4, Phc3, Pias1, Pias2, Pign, Pigu, Pln, Ppp6c, Prpf40a, Prr14l, Prrc2c, Psme3, Qki, Qser1, Rab1a, Rad9b, Ranbp2, Rbis, Rbm27, Rc3h2, Reep3, Resf1, Rfx7, Rgs5, Ric8b,
Rnf111, Rnf38, Rock2, RP24-560O24.2, Rpl14-ps1, Rps12l1, Rwdd1, S100a1, S100a11, S100pbp, S1pr1, Scaf8, Scd4, Scfd1, Septin7, Serinc3, Setd5, Sfr1, Sh3glb1, Slc25a16, Slc25a36, Smarca5, Smg7, Smpdl3a, Snx3,
Snx4, Snx5, Sod3, Sos1, Sos2, Sp100, Srrm2, Strit1, Sucla2, Supt20, Synj2bp, Tab2, Tab3, Tanc2, Tbl1x, Tead1, Thoc2, Tjp1, Tmem106b, Tmem184c, Tmem252, Tmem69, Top2b, Trim24, Trim33,
Tuba1b, Uba3, Ubap2l, Ube2d1, Ubn2, Uqcrb, Usp9x, Vmn1r58, Wac, Wnk1, Wwp1, Xirp2, Ybx2, Ythdf3, Ywhaz, Zbed6, Zbtb20, Zcchc7, Zfp207, Zfp422, Zfp963, Zfp970, Zmym2, Zranb1, Zscan22

Study: GSE74517
